Set: GSK1059615_A-172
Species: Homo sapiens
Database: Harmonizome dataset Tahoe Therapeutics Tahoe 100M Perturbation Atlas
Description: GSK1059615 perturbation in A-172 cell line (Tahoe Therapeutics)
Set type: drug perturbation
Association: gene-drug perturbation associations by differential expression of gene following drug perturbation
Measurement: gene expression by RNA-seq

Increased expression (100):
CDH13 ABCA1 ZBTB20 NIBAN1 DST SLC38A1 SLFN5 SQSTM1 PALM2AKAP2 RND3 AUTS2 CENPF RHOBTB3 TRIO AHNAK SLC7A11 LINGO2 XKR6 SYT1 RNF213 IGFN1 E2F7 CACNA2D3 MACF1 FOXP1
LHFPL2 USP34 N4BP2L2 GOLGB1 MAP1B FNIP1 GFPT1 ASPM NFE2L1 SKIL NBEAL1 SCD ITGA2 VPS13C JMJD1C MBNL1 ANK2 TUSC3 APP NPC1 SYNE1 CCPG1 BIRC6 ARHGEF2 NALF1
SMG1 SUCNR1 MDGA2 MDM2 DYNC1H1 HNRNPA2B1 SLC39A11 ZCCHC7 CEP112 ARL6IP1 TPR SMC4 NUPR1 CDK13 AHNAK2 SH3KBP1 BBS9 GNGT1 SPIRE1 DDR2 HERC4 CCDC85A AKAP9 CDC42BPA HLCS
IARS1 CLIP1 EIF4G2 TNKS DOCK3 CRYM TOR1AIP2 ATRX EIF1 ZXDC ABL2 SDCCAG8 RUNX1 ADAM32 HSPA9 LRBA BRD2 TRABD2B MED13L GTF2IRD1 PDE4D MATR3 EXOC6B SYNE2 ANKRD30B

Decreased expression (100):
MT2A, TMSB10, GAPDH, SERPINE1, SPARC, HSPA5, VIM, LOX, PLAT, NDRG1, PTMA, S100A10, B2M, DLG1, FBN1, CD44, IFITM3, ANXA2, S100A6, HSP90B1, LMNA, KCNMA1, DCBLD2, FNDC3B, IFITM1,
AKAP12, LDHA, STC1, POTEF, LOC112694756, THBS2, HLA-B, HIVEP3, MT1X, CAVIN1, MYOF, MX2, LOXL2, PKM, CALR, SEPTIN9, STAT1, SIPA1L3, IFI6, ISG15, MARCKS, MB21D2, ARHGEF10, IGFBP3, HSP90AA1,
ACTN4, LGALS1, GNB4, GLIS3, PFN1, CALM1, RRBP1, COL8A1, P4HA2, SEC61G, HLA-C, RPS19, CRIM1, FLNB, RPL28, S100A4, SAMD9, NFIX, GNAS, RPL36, CCND1, TAGLN2, SLC22A23, S100A11, TMSB4X,
IFIH1, HSPB1, VDAC1, ELL2, GNAI2, COL3A1, WSB1, PGK1, FAM162A, SOX9, NAP1L1, RPLP2, ERO1A, RPS3, RPL34, RPL23, IRF2BP2, TPT1, SH3BP5, BACE2, RIGI, P4HB, PTPN14, TGFB1, PLOD2
